# SARS-CoV MA15_Day7-PFU-10^4_None_GSE50000

Organism: Homo sapiens
Source: Harmonizome dataset GEO Signatures of Differentially Expressed Genes for Viral Infections
Set type: virus perturbation
Association: gene-virus associations by differential expression of gene following viral infection
Measurement: gene expression by microarray

Increased expression (300):
SNW1, DNAJC24, PPIA, GUF1, NR0B1, ACP4, HOOK1, XRCC2, IFT52, RAPSN, BECN1, NLN, LAMB3, KCNAB3, TTPAL, H1-0, ANO1, YWHAB, CTSA, ASB9, POLR3H, CARNMT1, AMDHD2, KCNJ16, SLC17A6,
CLRN1, CCDC116, HSF5, UBR5, IL19, CSMD1, ADAD2, OSBPL9, TIMM44, FUCA1, ZNF787, HS2ST1, GABRA6, DDI1, NKX2-3, SNX8, TMUB2, DGKK, EIF5A2, PDHA1, MRPL9, C8G, TMEM132B, COMMD9, DDHD1,
CLDN17, ASAH2, MLLT3, NCSTN, MCMBP, INF2, MTOR, TEX46, IGBP1, CPSF4L, RWDD2A, GPATCH2, SSH1, RPS6KA1, SUMO2, EIF2B5, SPATA4, LPAR2, ZC3H3, CALB1, MRPS9, DHX35, CCNA1, PHKA2, OR3A1,
HIPK4, SLC25A30, GML, NANOS1, RSPO2, PRR3, PCGF5, NIT2, IL20RB, SLC2A9, CHCHD5, KLHL15, MAN2A2, GALNT14, CHCT1, RPS6KA4, WEE1, CFAP97D1, GRIN2A, CALCR, ALKBH3, PPARGC1B, RPS6, ACP3, LDHC,
TRPC5, BRS3, ADAP2, NANP, PLCZ1, TRIM42, OR8D4, PLEKHM2, CBLN3, CCL28, QTMAN, FARS2, OR7G2, KCNH7, NOM1, CHD7, FBXO43, MTCH2, SEMA6B, CALHM4, SUMF1, PITPNA, DCC, C17orf75, BAZ1B,
OTUD6A, UBE2G1, GPR20, PYROXD2, YPEL5, ALG6, CAMKV, SDR9C7, TMEM63C, MSN, TUBGCP2, SLC25A12, PGP, NKX3-2, PCK2, HIVEP2, FOXRED2, GET4, HSPB2, SAT1, BPIFB4, THOC7, TSPAN8, MEPE, DCLRE1A,
PTGER1, RNF6, NUCLEOLIN, VSX2, PRSS35, MANBA, LIM2, CNTD1, COMMD10, PUS7, COLGALT1, PAH, NAPG, TPD52L3, GALR1, MATN1, SYCE1L, WDR90, RASGEF1C, RAG1, TUBD1, MRPL11, B3GNT8, IHH, C19orf81,
SRD5A1, SPRING1, VIP, GPR61, VPS18, BIRC6, ELMO1, TFEB, BHLHE40, ABCF1, ZSWIM7, TMEM145, ELOVL2, ODC1, CRY1, MZT2A, DHDH, OR9Q2, SSX2IP, TPTE2, ATG3, APH1A, EPHA8, CCDC172, OR56A5,
NDUFS2, MTHFD1L, DVL3, ARHGAP36, SCYL3, SLC39A13, SERPINA12, ITGB1, CCDC73, RRP8, POLA2, RSPH6A, KCNT2, MYF5, BPI, UBE2D1, ABCB5, CYTH1, AP2A1, RSRC1, METTL13, PACS1, OR4C46, OR52H1, PPM1G,
TYW1, GPR173, MED18, TEX13A, CATSPER3, ATOH1, VAMP3, DBX2, GLOD4, ASTN2, OLAH, PRG3, DCX, HES6, CD300E, POLR2H, TM9SF1, RET, SERPINB13, ADM2, IGFBP1, NALCN, SH2D1B, TBCD, ZBED3,
PAK5, EDN2, CCDC54, IRAK1BP1, SEPTIN10, CGA, RANBP17, WFDC5, BABAM2, TAF1, NPAT, CLTA, SLC25A39, UBE2U, PNKP, KIAA2013, PFN4, TTC24, POLD4, WDR36, PHEX, ST18, OCA2, ATG4D, ACTN1,
FGA, ANO2, SERPINI1, CYP7A1, PRDX4, ERCC3, MAS1, ATG10, PRPF38A, FAR2, WWOX, VWC2L, EXOC4, MAB21L1, IGSF8, MKRN2, TMCO2, BRD7, ARFGEF2, CACNA1E, NAGS, VPS35, GNA12, SLC35F4, RBM22

Decreased expression (300):
DLAT RGS7 TBCK GSPT1 AHCYL2 SCAF4 PPP4R3B GRM5 ZNF426 PRP4K RINT1 KCMF1 PPP1R3C SRPRB MYOT KLKB1 ADAMTS5 EFNB3 DAPK1 RASL10A GSX2 PHF20L1 OTC UBE2Q2 AVPR1A
HLA-DRA MFSD2A GRK5 FBXO4 GPT2 ARL5B ENDOD1 BAG2 MKLN1 SNTG2 ARR3 PPIL4 IGSF21 GOPC LIG4 PLXNA3 FBXO28 LUZP2 RABGEF1 SERPIND1 SLC43A2 QNG1 PPP6R3 ZNF236 RAD23B
PHIP CCNB3 TCERG1L TMEM41B ANKRD22 FBXO40 SLC6A17 NXPH3 MRPL49 SPATA1 CCNL1 DCDC2 EYA1 HAS3 CAND1 CEBPZ SNRNP48 SDE2 CEP63 SLC5A3 NDUFB3 STXBP3 HERC1 SPAG7 NEK4
UNC80 OR51B6 IGSF3 MYO1E ALKBH5 HDC GMCL1 SLCO6A1 AFAP1 ENTREP1 MRPS6 SERPINF2 APOA1 TRIM3 ASZ1 XKR6 CNOT2 GLRA3 UAP1 AGBL1 DRAM2 ACRV1 GRM8 OTX1 UQCC4
LGI1 GAPVD1 SERPINA11 SLC38A2 ZFR PCSK1 ZNF354C HOXD9 CACNA1D ANO6 ZFP36L1 VSX1 MYLK2 DLG1 HOXC8 UBQLN4 CPA3 IMPG1 RAB2A PPP2R2B TP53BP1 ABT1 VPS37A DMXL1 TXNL4A
LNX2 RNF11 SORBS2 ITGA11 SLITRK3 AARS2 MRPS31 FEM1B OR4K15 OR8U3 ETFDH SGK1 CRB1 OR4M1 HRH1 ATAD2B SEC24B MAPK8 MIOX MRPL38 VPS13C SRSF6 ADD2 ATAT1 LATS1
POMT1 MYOCD METTL5 KRT71 SENP6 FHIP1A CAMLG TNFRSF25 OR5M1 CACNA1G CDR2 LHX3 CCDC107 GLCE HAX1 TTC21B C1GALT1 TBXT DPH3 TMPRSS6 RALGDS TEX2 TNKS WTAP OXNAD1
NPTX2 ESRRB NEO1 CATSPERB METTL14 RC3H2 PPP1R2 SLC71A1 OVCA2 OR2W1 PKDCC C12orf60 VIPR2 ZSCAN20 DCUN1D3 HEATR5A TRIM13 RBMS1 STARD6 SERPINA9 OR2AT4 BTN1A1 CCT4 LYSMD4 C14orf93
ANO4 MPZL2 TMEM150C PPP1R3B HIF1AN WDR72 GRHL2 GCSAM SLC30A10 CRABP2 SGCG RBM12B ATG16L1 NTAQ1 NUP98 F11 LNX1 CBFA2T2 LENG1 BSPRY FOXA2 DEXI HAO2 AVIL TMX4
NEK3 IL20RA WFS1 OLFM3 TTR FADS6 ZKSCAN5 PDE4B FBXO24 UQCR10 DYNLL1 KCTD4 LRRC69 MKKS RPL11 INTS6 CCDC148 RFX2 ADORA2B RABEP1 PRKAG2 NAA35 E2F5 TRAPPC8 TENM1
TFAP2C TAF7L EIF4G2 CA10 SNRNP27 CREB3L2 C1QL3 ARID1B ZNF786 MKX STK11 ZNF790 DBI HOXC10 CDC14A NDUFC2 RBM27 L2HGDH PGM3 SIAE TUT4 MRPL17 HLX SLC35E2B EXOC6
FYTTD1 MPZL1 FZD2 TSPAN9 USP24 OLIG1 ASB7 ELAC1 TCF15 GLRA2 POLB MYT1 RBM11 ABAT DMRT3 LRRC7 CRYBG2 SHH CACNA1A USP45 EPO ZNF804B OLFM4 LEMD3 SFT2D2

Study: GSE50000
Link: http://www.ncbi.nlm.nih.gov/geo/query/acc.cgi?acc=GSE50000
